Organism: Homo sapiens
Source: Harmonizome dataset LINCS L1000 CMAP Signatures of Differentially Expressed Genes for Small Molecules
Set type: small molecule perturbation
Association: gene-small molecule associations by differential expression of gene following small molecule perturbation
Measurement: gene expression by L1000 assay

Increased expression (79):
GABPB1, KRT17, ARID4B, MICAL2, GCLC, KLF10, C3orf52, DUSP1, CAB39, KLHL21, SFN, SLC7A11, HMOX1, FOXO3, MIR22HG, SCGB2A2, OAT, LAMC2, MAPK6, S100A2, TXNRD1, SMAD3, NFKBIA, FXYD3, PHLDA1,
PPARD, KRT6B, ME1, RUFY3, CSTA, 1060P11.3, ANKRD10, PDLIM4, ARHGEF2, KLF4, MT1F, PPIF, INSIG1, RCAN1, IL6ST, KCNK1, MAFF, DDIT4, PLAUR, VEGFA, HERPUD1, LRRC15, MT1HL1, EMP1, ASNS,
CD55, MT1E, GSTP1, FASTKD5, CD59, MAFB, MAP1LC3B, GADD45A, HBEGF, TES, UPP1, ANXA2P2, MT2A, FOSL1, TBC1D9, CDKN1A, TACSTD2, ALDH1A3, DUSP5, CTSL, MT1H, FHL2, TUFT1, S100P, PALLD,
MCL1, INPP1, LAMB3, GPRC5A

Decreased expression (25):
- CLEC2B (C-type lectin domain family 2 member B)
- HMGN3 (high mobility group nucleosomal binding domain 3)
- SORL1 (sortilin related receptor 1)
- TBC1D31 (TBC1 domain family member 31)
- TACC3 (transforming acidic coiled-coil containing protein 3)
- ZIC1 (Zic family zinc finger 1)
- PSRC1 (proline and serine rich coiled-coil 1)
- GTF3A (general transcription factor IIIA)
- GTSE1 (G2 and S-phase expressed 1)
- PXDN (peroxidasin)
- IFITM3 (interferon induced transmembrane protein 3)
- RAD21 (RAD21 cohesin complex component)
- TYRP1 (tyrosinase related protein 1)
- TUBB2B (tubulin beta 2B class IIb)
- SLC12A2 (solute carrier family 12 member 2)
- SOX11 (SRY-box transcription factor 11)
- TFPI (tissue factor pathway inhibitor)
- SPRY1 (sprouty RTK signaling antagonist 1)
- NDC80 (NDC80 kinetochore complex component)
- OBSL1 (obscurin like cytoskeletal adaptor 1)
- SALL2 (spalt like transcription factor 2)
- CD200 (CD200 molecule)
- PLK1 (polo like kinase 1)
- TNS3 (tensin 3)
- DLGAP5 (DLG associated protein 5)

Gene list: BRD-A00420644_-666_HT29_6.0_h_10.0_um
